RX-821002
Homo sapiens, Enrichr library LINCS L1000 Chem Pert Consensus Sigs

Set type: genes differentially expressed after treatment with a drug or compound
Resource: https://maayanlab.cloud/sigcom-lincs/#/Download

Up-regulated or higher (248):
ABCG1, ACSL5, ACTB, ACTC1, ADAMTSL3, ADARB1, ADGRF5, ADH1C, ADO, ADORA2B, AGR2, AHCYL2, ALOX5AP, ANOS1, ANXA10, ANXA6, AOPEP, APBB2, APLP2, APOBEC3A, AQP3, ASPN, AUTS2, AZGP1, BAD,
BAG1, BAX, BPHL, BTBD3, BTG1, CA12, CALB1, CALML3, CAMKK2, CAVIN3, CCL5, CD14, CD163, CD1B, CD1E, CD8A, CD93, CDK6, CEACAM5, CEACAM6, CFTR, CHEK1, CHSY1, CKAP4, CNPY3,
COL3A1, COL4A2, COPS7A, CORO1A, CREB3L1, CRK, CST1, CST4, CST7, CTSE, CXCL1, CXCL14, CXCL5, CYB5A, CYP4B1, DACH1, DCLK1, DDX60, DLC1, DLD, DNAJC12, DNAJC7, DOCK4, DPYSL3, DSTN,
EIF1AX, ELN, ENSA, EPB41L4B, EPHA3, ERAP1, ETS1, FABP5, FBXL12, FCGR3B, FCN3, FERMT1, FEZ1, FHOD3, FLNA, FPGS, FSTL1, FXYD3, GANAB, GAS2, GGH, GLS2, GNB2, GPX2, GSTA1,
GSTA4, GTF2I, HAT1, HBB, HDGFL3, HNRNPM, HPGD, HPGDS, HSD17B6, HSPG2, ID1, ID3, IFI30, IFI44, IFI44L, IFIT1, IFNAR1, IGFBP6, IKBKE, IMPA2, INHBB, INSM1, IRX5, ISG15, ITGB2,
KCNJ15, KCNN2, KCNS3, KIF20A, KRT1, KRT2, LAMA2, LAMB3, LAMP3, LBH, LCK, LIMCH1, LMNB1, LPAR6, LRRN3, LSM5, LY6D, MAPK6, MB, MED13L, MSRB2, MX1, MX2, MYH11, MYL9,
MYO1B, NDNF, NFATC3, NIP7, NKX3-1, NNAT, NQO2, NREP, NUAK1, NXN, OAS1, OAS2, OAS3, OASL, OLFML2A, PAICS, PAWR, PBX3, PCSK6, PDAP1, PDLIM2, PLAC8, PLBD1, PLEKHA5, PODXL,
PON3, PPP1R14B, PPP2R1A, PRDX2, PRDX4, PRMT1, PRPF19, PRTN3, PSD4, PTPRZ1, PUDP, RAD23B, RBFOX2, RFC2, RGCC, RHOBTB3, RPIA, RPS6KA1, RSL1D1, S100A10, S100A2, SCGB1A1, SEMA3C, SERPINB5, SFTPA2,
SFTPB, SGCB, SHB, SIX1, SIX2, SLA, SLC25A6, SLC39A6, SNX7, SORBS2, SORBS3, SORD, SOWAHC, SOX11, SPIN1, SPINK1, SRD5A1, SRM, SRP72, STAB1, TACSTD2, TAGLN, TAGLN2, TCIM, TCN1,
THBD, TMEM14A, TMEM259, TMEM45A, TMPRSS2, TNFSF10, TNNC1, TNS3, TOX3, TPSB2, TREM1, TRIM14, TSPAN1, TSPAN12, TSPAN6, TSPAN8, TUBB2A, U2AF1, UBE2G2, USP18, XAF1, YME1L1, ZNF586

Down-regulated or lower (245):
ACAT2 ACVR1 ADD3 ADIRF AFF1 AHCY AKAP12 ALCAM ALOX15B ANPEP ANXA1 APOA1 ARHGAP29 ASPH ASRGL1 ASS1 ATP2B4 ATP5PD ATP6V1D BEX1 BEX4 BHLHE41 BLNK C3 CA2
CAB39 CAMK2N1 CCK CD200 CD44 CD9 CDKN1A CDKN1B CELSR2 CHI3L1 CHN1 CKS2 CLDN10 CLIC3 CLU COL9A3 COQ8A CPM CPS1 CRIPT CSRP1 CTSZ CYBA CYBRD1 DDIT4
DEPP1 DHRS11 DHRS2 DLK1 DNAJB1 DNAJB4 DNAJC6 DOK5 DUSP5 EIF4A3 ELOVL2 EMC3 EPS15 ETV5 FADS1 FADS2 FASN FEZ2 FGFR2 FHL1 FN1 FTH1 GABRE GAS1 GDF15
GGA3 GLDC GLIPR1 GMPR GMPS GOLGA7 GOLGA8A GPD1L GPNMB GPR137B GPRC5B GREB1 GSDME GSTK1 GSTM3 GSTO1 GUCY1B1 HBZ HEPH HERPUD1 HHEX HILPDA HMGCS1 HS2ST1 HSPA2
HSPA8 HSPH1 ID4 IDI1 IER5 IGF2BP3 IGFBP5 IGSF1 IKBKB IL6ST INSIG1 IPO13 ISYNA1 ITPKB JAK2 JUND KCNJ16 KLHL24 KLK10 KLK5 KLK6 KLK7 KLK8 KPNA6 KRT18
KRT7 KRT81 LEPROT LGALS3 LMO2 LONP2 LRIF1 LRP8 MAGEA1 MAGEA12 MAGEA3 MAGEA6 MAGEB2 MAN1A1 MAPT MDK MGLL MINK1 MLF1 MMD MS4A1 MSMO1 MT1E MT1F MT1G
MT1H MT1HL1 MT1M MT1X MT2A MUC16 NCALD NEU1 NHERF1 NID2 NNMT NPRL2 NPY NPY1R NTS NUP85 OPN3 OXTR PASK PCK1 PDE8B PEG3 PEX11A PIR PLA1A
PLAAT3 PLOD2 PNMA8A PPP1R16B PPP1R7 PPP2R5A PRAME PRKAR2B PRRG1 PTGDS PTN QPRT RAB13 RAPGEF3 RARRES1 RBP1 RGS4 RNF167 RPS4Y1 RRAGD SAT1 SC5D SCARA3 SCD SERPINA1
SERPINE2 SFRP1 SGK1 SHTN1 SIDT2 SLC24A3 SLC25A14 SLC30A1 SLC46A3 SMAD1 SOX17 SPARCL1 SPINK2 SPON1 SRGN STAG3 STK3 STOM STX7 TCEAL9 TENT5C TEX10 TF TFPI TM9SF3
TMOD1 TMT1A TMX4 TNFSF4 TPP1 TRIM2 TSNAX UCHL1 UROD VAMP1 VIM VPS35L VTCN1 WBP2 WDR26 WT1 XK YPEL5 ZBED2 ZDHHC14
